Organism: Homo sapiens
Source: Harmonizome dataset Carcinogenome Chemical Perturbation Carcinogenicity Signatures
Set type: small molecule perturbation
Association: gene-small molecule perturbation associations by differential expression of gene following small molecule perturbation
Measurement: gene expression by L1000 assay

Increased expression (33):
HBA1, MAMLD1, SSBP2, KLHL21, RELB, BMP4, TMBIM1, TREM1, SYBU, SERPINA5, CORO1A, FOXI1, E2F5, CREB5, FMNL1, PIP5K1B, KRT83, CYP3A7-CYP3A51P, NDUFA10, TMEM35A, PLP2, SLC4A1, CYSLTR2, PRKRA, THAP4,
PRDM13, CLEC5A, SLC6A7, KCNA1, ADGRE5, RUBCNL, SERPINA7, TMEM158

Decreased expression (31):
- AKR7A2 (aldo-keto reductase family 7 member A2)
- PSMD10 (proteasome 26S subunit, non-ATPase 10)
- AKR7A3 (aldo-keto reductase family 7 member A3)
- NUP85 (nucleoporin 85)
- ANXA3 (annexin A3)
- NRIP1 (nuclear receptor interacting protein 1)
- LLGL2 (LLGL scribble cell polarity complex component 2)
- IGFBP7 (insulin like growth factor binding protein 7)
- SUMO4 (small ubiquitin like modifier 4)
- MRPL58 (mitochondrial ribosomal protein L58)
- MRPS7 (mitochondrial ribosomal protein S7)
- NHERF1 (NHERF family PDZ scaffold protein 1)
- NAT9 (N-acetyltransferase 9)
- MORF4L2 (mortality factor 4 like 2)
- FOXJ3 (forkhead box J3)
- GRB2 (growth factor receptor bound protein 2)
- LINC02762 (long independently transcribed non-coding RNA 2762)
- ACOX1 (acyl-CoA oxidase 1)
- ATP5PD (ATP synthase peripheral stalk subunit d)
- JPT1 (Jupiter microtubule associated homolog 1)
- HDAC1 (histone deacetylase 1)
- PCNA (proliferating cell nuclear antigen)
- CEBPZ (CCAAT enhancer binding protein zeta)
- ALDH1A3 (aldehyde dehydrogenase 1 family member A3)
- VPS11 (VPS11 core subunit of CORVET and HOPS complexes)
- LDHB (lactate dehydrogenase B)
- RPL38 (ribosomal protein L38)
- INTS13 (integrator complex subunit 13)
- HERPUD1 (homocysteine inducible ER protein with ubiquitin like domain 1)
- CSTF2 (cleavage stimulation factor subunit 2)
- WDR6 (WD repeat domain 6)

Set: CRCGN015_MCF10A_48H:L06
n-phenyl-p-phenylenediamine.hcl 10.98 um perturbation at 48 h in MCF10A (Carcinogenome)
